Compound: methyldopate
Species: Homo sapiens
Database: DSigDB
Evidence: expression signature from Connectivity Map microarrays

Down in PC3 cells (1):
PDIA3
